# BSG

Organism: Homo sapiens
Source: CM4AI KOLF21J CRISPRi Gene Perturbation Atlas, Harmonizome

Up-regulated genes (248):
ZNF436 KIAA1755 PIP5K1C FATE1 ANXA13 REN HAMP AQP1 KNG1 CDH17 GABRA4 PNLIPRP2 SULT1A3 HBM KCNN4 OSR2 MCIDAS THSD1 NHLRC2 CCDC83 LOC124906010 PHOSPHO1 LOC124903233 CACNA1I MYOM2
PAN2 NXPH4 NUDT18 SIM2 RSPH4A CMBL DOCK8 TAFA3 IL26 TOMM40L VPS41 PRB1 SAMD11 OR52N2 CMPK2 AMN1 MAP3K7CL RNF14 RPGRIP1 MST1 CCDC154 TMEM216 TNFRSF18 SLC8A3 RHCG
PBDC1 ULBP3 ZNF367 TSN TASL TPM4 TMC3 DOK7 ACOT1 EIF2S3B TSPAN32 SH3TC2 TSSK2 OR2AG1 RMND5B NLRP6 MYO18B MAGEB17 ATOH1 CFAP74 XKR3 RNF113B GPRC5D CRELD2 AGR2
SEC14L2 AQR SMPX PVRIG C12orf76 TFAP2A RPL3L C2orf80 MYOM3 SIRPG ADAMTSL5 SOX15 BLOC1S4 CYP2E1 GYPC PXT1 CHRDL2 ITGB7 NPBWR1 CACNA1E LSM7 KCNE4 MGAM TM4SF20 C20orf204
NHLRC1 GPR151 SUMO1 MINAR2 CYP2D6 CXCR2 LTF PYHIN1 TTC16 DNAH8 NXNL1 SREBF2 OTUD6A GFI1 ACRBP EPB41L2 CFAP47 NADSYN1 NKX6-2 EXOC3L4 UBA7 HTR4 MR1 ARL13B TMEM229A
EXD1 TMEM52B UBA52 TGM2 OS9 ITGA4 ZNF148 POLN C20orf144 PSORS1C2 CITED4 OR56B2 JCHAIN CD27 TEX101 AWAT1 PRR18 CYP27B1 PTPN22 CFP EIF4A1 SUMO2 SPMIP11 MARF1 PMP2
AKR1B15 PEBP4 CREBL2 PMCH MS4A15 ACAD9 CXCR6 SEPHS1 FAM153A C1QTNF9B PRR36 OSGIN1 ANKMY2 CLEC18A CALML6 GFPT2 ULBP1 CXorf65 IDI2 ZP3 OR2AG2 CDC42SE1 C17orf75 ZPBP IL31RA
CYP2C8 RBM24 NTRK1 BHLHA9 RNF111 GABRR1 GATA2 TYRP1 CARNS1 SVEP1 XPNPEP2 CFAP54 BCAS1 DMRTA2 WFDC10A ZNF574 C8orf48 P2RY2 CBX2 SFSWAP PAGE4 TMEM176A ADAM20 NR4A3 TUBA3E
GPR37 CXCR4 EXTL1 EHF ERICH6B ADGRF5 SLC1A6 PIWIL3 TIMMDC1 ZNF804A FSAF1 BOLA2 BSX PAX6 BEND2 SPAM1 TMIGD2 ADIPOR1 GDPGP1 SMPD3 RPS27A AQP3 LOC124902436 FAIM2 RTP4
MAGED4 C6orf58 CNTFR ZNF134 MSMP LHX3 SLC25A31 MMRN2 CCDC27 STMN1 FOXP2 PLIN1 AQP7B HNRNPA1 ANKRD33 TESPA1 NPIPA7 TBX5 FOXD1 KCNIP1 HSPB2 SKOR1 NTN5
